Gene set: LINC00862-ASO_G0203721_05-DEGs
Species: Homo sapiens
Database: Enrichr library FANTOM6 lncRNA KD DEGs
Set type: genes differentially expressed after knockdown, knockout, mutation or overexpression of the named gene
Resource: https://fantom.gsc.riken.jp/6/

Up-regulated or higher (75):
- ABCB6 (ATP binding cassette subfamily B member 6 (LAN blood group))
- ABHD3 (abhydrolase domain containing 3, phospholipase)
- ADORA1 (adenosine A1 receptor)
- AIFM2 (AIF family member 2, ferroptosis suppressor)
- AIG1 (androgen induced 1)
- ALG3 (ALG3 alpha-1,3- mannosyltransferase)
- ANKRD9 (ankyrin repeat domain 9)
- APOL2 (apolipoprotein L2)
- ARL6 (ARF like GTPase 6)
- B4GALNT1 (beta-1,4-N-acetyl-galactosaminyltransferase 1)
- BLVRB (biliverdin reductase B)
- BRF2 (BRF2 general transcription factor IIIB subunit)
- BTN3A2 (butyrophilin subfamily 3 member A2)
- CASP8 (caspase 8)
- CGRRF1 (cell growth regulator with ring finger domain 1)
- CLN8 (CLN8 transmembrane ER and ERGIC protein)
- CNNM1 (cyclin and CBS domain divalent metal cation transport mediator 1)
- CPEB1 (cytoplasmic polyadenylation element binding protein 1)
- CXCL8 (C-X-C motif chemokine ligand 8)
- CYB5R1 (cytochrome b5 reductase 1)
- DHRS4-AS1 (DHRS4 antisense RNA 1)
- DHRS7 (dehydrogenase/reductase 7)
- DOLPP1 (dolichyldiphosphatase 1)
- ENO2 (enolase 2)
- EPDR1 (ependymin related 1)
- ESM1 (endothelial cell specific molecule 1)
- EVI2A (ecotropic viral integration site 2A)
- FAABTP (fatty acid amide binding transmembrane protein)
- FAM219A (family with sequence similarity 219 member A)
- FBXO3 (F-box protein 3)
- FRRS1 (ferric chelate reductase 1)
- GCLM (glutamate-cysteine ligase modifier subunit)
- GLA (galactosidase alpha)
- GTF2B (general transcription factor IIB)
- HSD17B11 (hydroxysteroid 17-beta dehydrogenase 11)
- HSPA8 (heat shock protein family A (Hsp70) member 8)
- HSPB8 (heat shock protein family B (small) member 8)
- IDE (insulin degrading enzyme)
- IFI44 (interferon induced protein 44)
- IL13RA2 (interleukin 13 receptor subunit alpha 2)
- KEAP1 (kelch like ECH associated protein 1)
- LAMB3 (laminin subunit beta 3)
- LOC401312 (uncharacterized LOC401312)
- LRFN4 (leucine rich repeat and fibronectin type III domain containing 4)
- LRRC8E (leucine rich repeat containing 8 VRAC subunit E)
- MACO1 (macoilin 1)
- MAFB (MAF bZIP transcription factor B)
- MAPRE3 (microtubule associated protein RP/EB family member 3)
- MLKL (mixed lineage kinase domain like pseudokinase)
- MLLT11 (MLLT11 transcription factor 7 cofactor)
- MTCL3 (MTCL family member 3)
- NRIP3 (nuclear receptor interacting protein 3)
- PDCD1LG2 (programmed cell death 1 ligand 2)
- PIR (pirin)
- PLAA (phospholipase A2 activating protein)
- PSMC4 (proteasome 26S subunit, ATPase 4)
- PSMC6 (proteasome 26S subunit, ATPase 6)
- RABGGTB (Rab geranylgeranyltransferase subunit beta)
- SEL1L3 (SEL1L family member 3)
- SLC3A2 (solute carrier family 3 member 2)
- SLC46A3 (solute carrier family 46 member 3)
- SLC66A1 (solute carrier family 66 member 1)
- SLCO4A1 (solute carrier organic anion transporter family member 4A1)
- SNHG20 (small nucleolar RNA host gene 20)
- STEAP1 (STEAP family member 1)
- STING1 (stimulator of interferon response cGAMP interactor 1)
- THEM6 (thioesterase superfamily member 6)
- TIRAP (TIR domain containing adaptor protein)
- TMEM38B (transmembrane protein 38B)
- TMX2 (thioredoxin related transmembrane protein 2)
- TTC17 (tetratricopeptide repeat domain 17)
- TUBA4A (tubulin alpha 4a)
- UBXN8 (UBX domain protein 8)
- ZFP37 (ZFP37 zinc finger protein)
- ZNF219 (zinc finger protein 219)

Down-regulated or lower (120):
SIL1, RNF216, CLEC2D, LHPP, DKK3, RRAS2, IQSEC1, UNC13B, DDAH1, LOC374443, ENOX2, MCPH1, DNAJC8, TAF5L, POLK, FBN2, SLC44A1, HLCS, ALCAM, COMMD1, MAPK8, NPTN, CTDSPL, BMPR2, EXOC5,
RADIL, ARHGAP29, AFDN, AVEN, MIR34AHG, CCDC170, GRK3, SIX1, UBAP2L, EDIL3, TRAPPC11, PSMD1, TMEM131, EML4, ANXA11, ATXN7L1, RAB40B, RP9P, MAGI3, C6orf141, BRF1, SLC9A7, SRR, SLC25A20, UBR2,
MGAT5, SCN9A, NIPAL2, AEBP2, CATSPERT, CTNNAL1, CENPV, TDRD3, DOCK5, NEDD9, CAPN2, LOXL1-AS1, OSBPL5, RAI1, ARHGAP35, NUAK2, POFUT3, TMBIM4, TMTC2, EXOSC7, SMYD3, SNX30, SCARNA7, KLHDC4, TBX2,
GPR75-ASB3, STOML1, MDFIC, NACC2, EPB41L2, PI4K2B, PSAT1, FAM168A, NCSTN, FGD6, PBX1, PEBP1, PCDHGA9, SDK1, PRSS12, ABI3BP, POC1A, C1orf159, LIMS1, CYP7B1, PCDHGB7, PRUNE2, XRCC5, PGAP1, SLC38A11,
MIR222, LMAN2L, DOP1A, TP53BP1, ZNF804A, RNGTT, CRYBG3, IFT43, RSPO3, ARID2, SDR39U1, L3MBTL1, AQP1, TULP4, CLMB, VPS37A, LRRC57, ARHGEF12, ZNF626, SCUBE3
